# BRD-K36363294_I-BET151_A549_24_h_0.37_um

Organism: Homo sapiens
Source: Harmonizome dataset LINCS L1000 CMAP Signatures of Differentially Expressed Genes for Small Molecules
Set type: small molecule perturbation
Association: gene-small molecule associations by differential expression of gene following small molecule perturbation
Measurement: gene expression by L1000 assay

Increased expression (10):
ADI1, TFRC, CCDC85B, EYA1, H2AC6, APBB2, ARG2, H1-2, 1060P11.3, CXADR

Decreased expression (34):
CD24 CCL2 VAV3 PTGS2 SEZ6L2 FGG EDN1 AKR1C2 CXCL14 TM4SF1 ARL4C SPATS2L DKK1 TNFAIP6 VCAN RGS2 CST1 FGB AQP3 RBPMS CEACAM6 IGFBP3 C5 JADE2 HMOX1
RAP1GAP DNAJC12 TNNT1 OLFML3 VCAM1 TFPI2 GRB14 LY6E NMI
